Organism: Homo sapiens
Source: Enrichr library LINCS L1000 Chem Pert
Set type: genes differentially expressed after treatment with a drug or compound
Resource: https://clue.io/

Up-regulated or higher (88):
NRXN1, LHCGR, PMP22, NR0B1, NPBWR2, NRSN2, TM4SF1, DNAJC6, ZSWIM8, ABCG1, ARHGAP28, WASHC3, RASGRF1, NPHP4, SHTN1, CAPZA2, ATP9A, IDUA, ATF5, YRDC, NPAS1, IGKC, EIF5A, PIP, TOX4,
DSC2, BCL10, NRTN, KRT5, WDR83OS, BCKDK, SPICE1, INO80B, NR0B2, KCNH6, XYLB, ASXL2, ABI2, GFAP, TFEB, RAB11FIP2, TALDO1, NOL3, INF2, LDHC, PIGF, BRD3OS, NPRL3, CDC40, AUP1,
CEP135, PRR14L, CLEC7A, TBC1D1, DNAI2, PRPH, CCHCR1, CCDC25, SIGLEC8, EHMT1, KIAA0408, IL17RC, PREPL, TANC2, LGALS8, ABCA5, QTGAL, KIR3DX1, TMEM109, SULT1E1, DLEC1, AAGAB, KLHL22, KIF17, IGF1R,
GAPDH, PTGDR, IL12A, MRPL24, TCF12, ITGA2, ZNF492, ESR1, ASPN, NALF2, EPS8, ADAP1, ANKRD26

Down-regulated or lower (90):
- ABCC8 (ATP binding cassette subfamily C member 8)
- ACTL7A (actin like 7A)
- ADCY2 (adenylate cyclase 2)
- ALDH1A2 (aldehyde dehydrogenase 1 family member A2)
- ALDH1B1 (aldehyde dehydrogenase 1 family member B1)
- ALDH9A1 (aldehyde dehydrogenase 9 family member A1)
- ALDOA (aldolase, fructose-bisphosphate A)
- ALG6 (ALG6 alpha-1,3-glucosyltransferase)
- AMFR (autocrine motility factor receptor)
- AMOT (angiomotin)
- ANKRD36BP2 (ankyrin repeat domain 36B pseudogene 2)
- APEH (acylaminoacyl-peptide hydrolase)
- ARHGAP28 (Rho GTPase activating protein 28)
- ARHGAP35 (Rho GTPase activating protein 35)
- ARRB2 (arrestin beta 2)
- ARSL (arylsulfatase L)
- ASB1 (ankyrin repeat and SOCS box containing 1)
- ASIC2 (acid sensing ion channel subunit 2)
- ASMT (acetylserotonin O-methyltransferase)
- BAHD1 (bromo adjacent homology domain containing 1)
- BHLHE41 (basic helix-loop-helix family member e41)
- BLNK (B cell linker)
- BLOC1S1 (biogenesis of lysosomal organelles complex 1 subunit 1)
- BLVRA (biliverdin reductase A)
- BMP15 (bone morphogenetic protein 15)
- BOP1 (BOP1 ribosomal biogenesis factor)
- BRD4 (bromodomain containing 4)
- BTN3A1 (butyrophilin subfamily 3 member A1)
- C11orf71 (chromosome 11 open reading frame 71)
- C2CD2 (C2 calcium dependent domain containing 2)
- CALD1 (caldesmon 1)
- CASP10 (caspase 10)
- CASP6 (caspase 6)
- CCDC59 (coiled-coil domain containing 59)
- CD84 (CD84 molecule)
- CDK5R1 (cyclin dependent kinase 5 regulatory subunit 1)
- CDKN1C (cyclin dependent kinase inhibitor 1C)
- CEBPB (CCAAT enhancer binding protein beta)
- CENPS (centromere protein S)
- CHST2 (carbohydrate sulfotransferase 2)
- CLDN7 (claudin 7)
- CLEC1B (C-type lectin domain family 1 member B)
- CRYZ (crystallin zeta)
- DAG1 (dystroglycan 1)
- DAXX (death domain associated protein)
- DIAPH1 (diaphanous related formin 1)
- DOCK6 (dedicator of cytokinesis 6)
- DSG2 (desmoglein 2)
- DSP (desmoplakin)
- DTX3 (deltex E3 ubiquitin ligase 3)
- EAPP (E2F associated phosphoprotein)
- ELK4 (ETS transcription factor ELK4)
- FAM193A (family with sequence similarity 193 member A)
- FDFT1 (farnesyl-diphosphate farnesyltransferase 1)
- FEZ2 (fasciculation and elongation protein zeta 2)
- GATA3 (GATA binding protein 3)
- GLIPR1 (GLI pathogenesis related 1)
- GMIP (GEM interacting protein)
- GRK2 (G protein-coupled receptor kinase 2)
- GZMK (granzyme K)
- HADHB (hydroxyacyl-CoA dehydrogenase trifunctional multienzyme complex subunit beta)
- HCG4 (HLA complex group 4)
- HESX1 (HESX homeobox 1)
- HK2 (hexokinase 2)
- IGF2R (insulin like growth factor 2 receptor)
- IL1B (interleukin 1 beta)
- INPP1 (inositol polyphosphate-1-phosphatase)
- IPO13 (importin 13)
- ITGB5 (integrin subunit beta 5)
- KXD1 (KxDL motif containing 1)
- LRRC15 (leucine rich repeat containing 15)
- MBOAT7 (membrane bound acylglycerophosphatidylinositol O-acyltransferase MBOAT7)
- MIF (macrophage migration inhibitory factor)
- NIPSNAP1 (nipsnap homolog 1)
- NPEPL1 (aminopeptidase like 1)
- NPRL2 (NPR2 like, GATOR1 complex subunit)
- OXCT1 (3-oxoacid CoA-transferase 1)
- PCDH1 (protocadherin 1)
- PIP4K2B (phosphatidylinositol-5-phosphate 4-kinase type 2 beta)
- PPIG (peptidylprolyl isomerase G)
- PPP1R17 (protein phosphatase 1 regulatory subunit 17)
- PRCP (prolylcarboxypeptidase)
- PRKACB (protein kinase cAMP-activated catalytic subunit beta)
- PRKCI (protein kinase C iota)
- PRKD2 (protein kinase D2)
- RAI14 (retinoic acid induced 14)
- RFC2 (replication factor C subunit 2)
- TFDP1 (transcription factor Dp-1)
- TWF2 (twinfilin actin binding protein 2)
- VAT1 (vesicle amine transport 1)

Gene set: CPC006 SKLU1 6H-bml-259-80.0
